Reveal Stomach Stromal Niches GSE114450 1
Mus musculus, Enrichr library RNAseq Automatic GEO Signatures Mouse

Study: GSE114450
Set type: genes differentially expressed between conditions of a GEO RNA-seq study

Up-regulated or higher (250):
1110002E22Rik 2310002L09Rik Acta1 Adamts7 Adamts8 Aff3 Afp Agt AK157302 Ak5 Aldh1a2 Amigo2 Angptl6 Arap1 Arhgap15 Arhgap22 Arhgap36 Arhgap45 Atp1b4 B4galnt4 B9d1 Bcar3 Bicc1 Bin1 Bmp4
Bmper Bst2 Cacna1h Cacng4 Cavin3 Ccdc3 Cd200 Cd302 Chrdl1 Chrdl2 Cldn11 Cmtm3 Col22a1 Col23a1 Col4a4 Col8a2 Cpne5 Cpxm1 Crispld1 Crym Cttnbp2 Cxcl12 Cxcl14 Cygb Cyp3a16
Cyp7b1 Daam2 Dab2 Dtx4 Ednra Efnb1 Eno3 Evc Fah Fam162b Fancc Fblim1 Fbln7 Fgfr2 Fignl1 Fndc4 Foxc1 Foxd1 Foxf1 Foxf2 Foxl1 Fry Gli1 Gli2 Glipr2
Gm14308 Gm15772 GM20388 Gm21698 Gm6206 Gm6685 Gm8113 Gm8797 Gpc2 Gpc3 Gpsm1 Grem1 Gstt1 Gypc H2-Q4 H2ac12 H2ac7 Hapln3 Hhip Hic1 Homer3 Hoxa4 Hoxa5 Hoxb6 Hoxb7
Hoxb8 Hoxc4 Id4 Ier5l Ism1 Itga9 Itih3 Kcnd3 Kcng1 Kcnk2 Kcnk3 Kcns3 L3hypdh Lenep Lhfpl2 Lin7a Lmo3 Lrat Lrrc32 Lsp1 Ltbp2 Macroh2a2 Maf Marcksl1 Matn4
Mdk Mfap5 Mr1 Mterf4 Myh8 Myl1 Mylk2 Mylpf Myom2 Myoz1 Nav2 Ncam1 Ndp Ndrg2 Neb Necab3 Neurl1a Ngfr Nkx2-3 Nppa Nrep Nrg2 Nsg1 Ntng2 Oaf
Olfml3 Or2y7 Otof P3h2 Pcdh18 Pcp4l1 Pde5a Pde9a Pdgfc Pdzd4 Phc2 Pimreg Pitx1 Pja1 Plppr5 Pmm1 Podn Podxl Podxl2 Rbp4 Prdm6 Pros1 Psrc1 Ptch1 Ptch2
Ptger1 Pgf Pth1r Pygo1 Rab13 Rab34 Rasl11b Rem1 Rhbdf2 Rimklb Robo2 Rpa1 Rspo1 Rspo3 Serpinc1 Sertad4 Sfrp1 Shisa3 Shisal1 Slc1a7 Snai2 Sncaip Socs5 Sostdc1 Sp7
Speer4a2 Speer4b Sphk1 Spon2 Srpx2 Stag3 Steap4 Stra6 Sult5a1 Sv2a Syne1 Syt13 Tbc1d24 Tbx15 Tbx2 Tbx3 Tcf21 Tead2 Tgfb3 Tgif2 Tgm2 Thbs4 Tmem100 Tmem119 Tnnc2
Tnnt3 Trabd2b Trib2 Tshz3 Tspan11 Tspan4 Ttn Ubb-ps Vash2 Vcam1 Vipr2 Vit Vstm4 Wasf3 Wdr86 Wnt2b Wnt9a Wt1 Ypel2 Zcwpw1 Zeb2 Zfp362 Zfp423 Zfp503 Zfp536

Down-regulated or lower (250):
Gkn1 Ifi30 Sack1h Gmds Sh3bgrl2 Foxa3 Eps8l3 Krt19 Kcnk1 Tent5a Gstt3 Shh Mbp Acvr1b Myo5b Epcam Mlph Pgc Mal Rab27b Spdef Lgals4 Ugt8a Tob1 Rab3d
Galnt12 Mecom Psapl1 Lypd6b Muc4 Fut2 Cd55 Llgl2 Clcn3 Fer1l4 Sult1c2 Aldh1a7 Slco2a1 Elovl7 Cldn18 Plet1 Myo1a Cgn Gcnt3 Grb7 Slc9a2 Rps13-ps2 Chmp4c B4galnt1 S100a6
Rnf128 Pls1 Rab27a Dsg2 Acsl5 Tspan13 Hook1 Tmc4 Gipc2 Cbr3 Clic6 Rasef Foxq1 Ell2 Rbm47 Gkn2 Mt2 Cdh1 Kif12 Krt8 Cpm Gkn3 Pklr Ndrg1 Ugt2b34
Sh2d4a Misp Fxyd3 Erln Pcbd1 Hmgcs2 Ak4 Vil1 Anxa10 Sgpp2 Cpn1 Hip1r Fam3b Cracdl Gm8730 Rhpn2 Casp6 Aqp3 Gsto1 Akr1c12 Tspan8 Anxa4 Homer2 Klf5 Rpl26
Ncmap Cystm1 Tff1 Mgst3 Kcnj15 Lypd8l Crb3 Capn5 Serinc2 Ociad2 Pglyrp1 Slc5a5 Cbr1 Ap1m2 Lypd8 Sytl2 Atp8b1 Vsig2 Tjp3 Ttc39a Esrp1 Itgb4 Mal2 Elf3 Nbeal2
Pgap6 Dsc2 Akr1c13 Tff2 Epb41l4b Lmo7 Esrrg Tnfrsf21 Mboat1 Ass1 Erbb3 Cdc50b Spint1 Krt20 F2rl1 St14 Fermt1 Ezr Fzd5 Lsr Hsd17b2 Golm1 Hnf4a Sox21 Cybrd1
Nhsl3 Muc6 Clu Ocln Cyp2s1 Gpx2 Sack1e Liph Galnt4 Rep15 Il18 Gsta4 Rgs2 Mucl3 Chad Sptssb Prss8 Lad1 Bace2 Smpd3 Paqr5 Fcgbp Dsp Adam28 Fam3d
Coxfa4l3 Sult1d1 Camsap3 Spint2 Mgst2 Myo5c Plch2 Zbtb7b Ano9 Agr2 Ca2 Adgrg1 Stard10 Eps8l2 Foxa1 Lypd6 Syt8 Esrp2 Adora1 Sox9 Ptgr1 Bdh1 Kctd14 Pgcka1 Dnase1l2
Cdo1 Ckmt1 Atp1b1 Wfdc2 Fst Fbp2 Hpgd Myh14 Muc1 Rab25 Galnt7 Kit Nkx6-3 Gstm1 Krt18 Rab11fip1 Sult1b1 Cd24a Irf6 Mgat4a Ihh Coro2a Tpd52 Ctse Rnpep
Slc28a2 Prr15l Grhl2 Pllp Atp6v0a4 Mfsd6 Cldn7 Cyp2d26 Gale AA986860 Sdcbp2 Vsig1 Tmprss2 Slc35a3 Cdcp1 Tm4sf5 Pon2 Sprr2a2 Lurap1l Rap1gap Cxadr Gsta1 Atp2a3 Plpp2 Inava
